Gene list: CPC019 MCF7 6H-BRD-K33116223-10.0
Species: Homo sapiens
Database: Enrichr library LINCS L1000 Chem Pert
Set type: genes differentially expressed after treatment with a drug or compound
Resource: https://clue.io/

Up-regulated or higher (44):
- PRY (PTPN13 like Y-linked)
- GNL3L (G protein nucleolar 3 like)
- ZP2 (zona pellucida glycoprotein 2)
- ZNRF4 (zinc and ring finger 4)
- NAV2 (neuron navigator 2)
- ZNF839 (zinc finger protein 839)
- FUBP1 (far upstream element binding protein 1)
- PGAM1 (phosphoglycerate mutase 1)
- CEP104 (centrosomal protein 104)
- WSB1 (WD repeat and SOCS box containing 1)
- ATN1 (atrophin 1)
- CAPNS1 (calpain small subunit 1)
- ATP9A (ATPase phospholipid transporting 9A)
- LAMC3 (laminin subunit gamma 3)
- MAU2 (MAU2 sister chromatid cohesion factor)
- IL13RA1 (interleukin 13 receptor subunit alpha 1)
- ZRSR2 (zinc finger CCCH-type, RNA binding motif and serine/arginine rich 2)
- IL6ST (interleukin 6 cytokine family signal transducer)
- DPF2 (double PHD fingers 2)
- ZWINT (ZW10 interacting kinetochore protein)
- CLEC7A (C-type lectin domain containing 7A)
- KERA (keratocan)
- CACYBP (calcyclin binding protein)
- ASS1 (argininosuccinate synthase 1)
- DTNB (dystrobrevin beta)
- ELF5 (E74 like ETS transcription factor 5)
- RB1 (RB transcriptional corepressor 1)
- OSBPL7 (oxysterol binding protein like 7)
- KAT7 (lysine acetyltransferase 7)
- ZSCAN5A (zinc finger and SCAN domain containing 5A)
- CTNNAL1 (catenin alpha like 1)
- HESX1 (HESX homeobox 1)
- INO80B (INO80 complex subunit B)
- BTBD7 (BTB domain containing 7)
- ZSWIM1 (zinc finger SWIM-type containing 1)
- SLC27A3 (solute carrier family 27 member 3)
- RPS6KB1 (ribosomal protein S6 kinase B1)
- ZNF93 (zinc finger protein 93)
- ADH5 (alcohol dehydrogenase 5 (class III), chi polypeptide)
- ZWILCH (zwilch kinetochore protein)
- KHDRBS3 (KH RNA binding domain containing, signal transduction associated 3)
- ASRGL1 (asparaginase and isoaspartyl peptidase 1)
- SEC23A (SEC23 homolog A, COPII component)
- AOX1 (aldehyde oxidase 1)

Down-regulated or lower (37):
- ACTB (actin beta)
- IDE (insulin degrading enzyme)
- DYRK1B (dual specificity tyrosine phosphorylation regulated kinase 1B)
- CFLAR (CASP8 and FADD like apoptosis regulator)
- SLC25A13 (solute carrier family 25 member 13)
- BTBD3 (BTB domain containing 3)
- BARX1 (BARX homeobox 1)
- ANK1 (ankyrin 1)
- CMC2 (C-X9-C motif containing 2)
- ADRB3 (adrenoceptor beta 3)
- CCHCR1 (coiled-coil alpha-helical rod protein 1)
- APOBR (apolipoprotein B receptor)
- CSN1S1 (casein alpha s1)
- CYP3A43 (cytochrome P450 family 3 subfamily A member 43)
- TIPARP (TCDD inducible poly(ADP-ribose) polymerase)
- CTBS (chitobiase)
- KLF3-AS1 (KLF3 antisense RNA 1)
- ADSS2 (adenylosuccinate synthase 2)
- ASF1A (anti-silencing function 1A histone chaperone)
- PTPRJ (protein tyrosine phosphatase receptor type J)
- TBKBP1 (TBK1 binding protein 1)
- GATD3 (glutamine amidotransferase class 1 domain containing 3)
- AP1M2 (adaptor related protein complex 1 subunit mu 2)
- HOXD10 (homeobox D10)
- ZNF451 (zinc finger protein 451)
- DIMT1 (DIM1 rRNA methyltransferase and ribosome maturation factor)
- MLEC (malectin)
- ABCF3 (ATP binding cassette subfamily F member 3)
- KRTAP9-9 (keratin associated protein 9-9)
- FERMT2 (FERM domain containing kindlin 2)
- BIRC3 (baculoviral IAP repeat containing 3)
- CFAP298 (cilia and flagella associated protein 298)
- BMP2K (BMP2 inducible kinase)
- SPDL1 (spindle apparatus coiled-coil protein 1)
- CCDC81 (coiled-coil domain containing 81)
- CASP3 (caspase 3)
- HLA-DMA (major histocompatibility complex, class II, DM alpha)
